Organism: Homo sapiens
Source: CM4AI KOLF21J CRISPRi Gene Perturbation Atlas, Harmonizome

Up-regulated genes (219):
ABCD2, ABCG5, ADGRF1, ADGRG3, ADRB1, AGFG2, AGPAT1, AKR7L, AMPD1, ANGPTL3, AOC3, APBB1IP, AVPR1B, AWAT1, BANF2, BFSP2, C4orf50, C5orf15, C9orf152, CAMK2A, CCBE1, CCDC87, CCDC89, CCN1, CCR3,
CD27, CD80, CD96, CDC20B, CELF4, CENPE, CES2, CFAP276, CIBAR2, CIMIP3, CLCA1, CLCF1, CLPB, CPSF4L, CRACDL, CST1, CXorf65, CYP2A13, CYP2C19, DEUP1, DMRTB1, DND1, FAM131C, FAM151A, FAM187B,
FATE1, FBN2, FBXO40, FKBP1C, FOXQ1, FSHR, FXYD5, GAB2, GABRR2, GALNTL5, GASK1B, GATA6, GFAP, GGN, GHRH, GJA3, GJD4, GLIPR1L2, GLUD2, GLYATL2, GNGT2, GNLY, GPR83, GREP1, GRM1,
H1-2, H1-8, H2BC3, HAO2, HES7, HGD, HHEX, HKDC1, HLX, HRCT1, IFT20, IGFBP3, IL11RA, IRX3, ITGB2, JAML, JUND, KCNS1, KLHL1, KPNA7, KRTAP12-2, LCNL1, LHX6, LMOD2, LRRC43,
LRRC45, LRRC53, LRRC72, LSM5, LY6K, MAEL, MAGEA10, MAGI3, MARCHF10, MC5R, MED28, MFAP5, MINDY4B, MMP1, MOV10L1, MPL, MS4A4E, MSLN, MSX1, MYADML2, MYH6, MYL10, NANOS2, NIBAN3, NIPSNAP3B,
NOD2, NOSTRIN, NPIPB6, NR1H4, NR5A1, NRXN1, NTM, NUGGC, NUP160, OPCML, OR51I2, OR8D4, OXGR1, PCDHAC1, PENK, PGA4, PI16, PITX2, PKP3, PLA2G4D, PPCS, PRODH2, PROM1, PROZ, PRR18,
PRR5L, PSD4, PTH1R, PTK6, PVRIG, RBIS, RD3, RETNLB, RGPD4, RITA1, RNASE6, RNF183, S100B, SAPCD1, SCML4, SERINC4, SIM2, SLC15A2, SLC15A5, SLC22A24, SLC22A9, SLC23A3, SLC25A41, SLC25A48, SLC28A2,
SLC30A4, SLC36A2, SLC52A2, SLC5A7, SMCO3, SMLR1, SNTG2, SPACA7, SPMIP11, SSMEM1, SSR4, SSTR1, STARD3NL, STMN4, SULT1A3, SULT2A1, TAF7L, TBC1D5, TESMIN, TGFBR1, TGM7, TINAG, TLR8, TMA7B, TMEM235,
TMPRSS13, TMSB4X, TNS1, TPTE, TRABD2B, TRIM15, TRIO, TSGA13, TSHZ1, TTC36, TYR, UTS2, WFDC1, ZCCHC12, ZNF654, ZNF664-RFLNA, ZNF679, ZNF705A, ZNF705D

Silenced gene: NABP2
